Organism: Homo sapiens
Source: Enrichr library HDSigDB Human 2021
Set type: gene signatures collected for Huntington's disease research
Resource: https://www.hdinhd.org/

Genes (1232):
AATF, ABCA8, ABCF1, ABI3BP, ABRA, ACKR5, ACOT1, ACOT13, ACOT2, ADAMTS3, ADAMTS6, ADARB2, ADGRB3, ADGRL3, ADGRL4, ADRA1A, AFF2, AFF3, AGAP1, AGO3, AIF1, AJAP1, AKAP13, AKAP5, AKAP9,
ALDOB, ALG11, ALG3, ALKBH6, ALMS1, AMD1, ANAPC13, ANG, ANGPTL3, ANK2, ANK3, ANKEF1, ANKHD1, ANKHD1-EIF4EBP3, ANKIB1, ANKRD12, ANKRD17, ANKRD34B, ANO3, ANP32B, ANXA3, APBB2, APC, APEX2, APPL2,
ARFGEF1, ARFGEF3, ARG2, ARGLU1, ARHGAP11A, ARHGAP21, ARHGAP32, ARHGAP39, ARHGEF33, ARID1A, ARID1B, ARID2, ARID4A, ARID4B, ARID5B, ARL8B, ARPP21, ASAP2, ASCC3, ASH1L, ASXL3, ATAD2, ATAD2B, ATAD5, ATF2,
ATF7IP, ATG10, ATG12, ATN1, ATP11C, ATP5IF1, ATP5MG, ATP5MGL, ATP5MJ, ATP5MK, ATP5PD, ATP6V1G2, ATRX, ATXN3, ATXN7L1, AXIN2, B3GALT1, B3GNT2, BARHL2, BASP1, BAZ1A, BAZ2B, BBX, BCL2L15, BCLAF1,
BDP1, BEX1, BEX2, BHLHA15, BICD1, BICRA, BLM, BLOC1S1, BMI1, BMP2K, BMP7, BMPR2, BNC2, BOD1L1, BPTF, BRCA2, BRD4, BRIX1, BRWD3, BSN, BTC, C5AR1, CAAP1, CACHD1, CACNA1E,
CACNG3, CALB1, CALD1, CAMK2B, CAMK4, CAMSAP2, CAMTA1, CAPS2, CAPZB, CARMIL1, CATSPERE, CBFA2T3, CBLB, CBLL1, CBLL2, CBLN3, CCAR1, CCDC112, CCDC121, CCDC124, CCDC148, CCDC15, CCDC169, CCDC171, CCDC28B,
CCDC59, CCDC66, CCDC88C, CCER2, CCL11, CCL13, CCL27, CCL8, CCNK, CCPG1, CCSER1, CD209, CD24, CD2AP, CD300LD, CD300LF, CD302, CD68, CDH12, CDH2, CDK11A, CDK11B, CDK12, CDK6, CDKAL1,
CDKL5, CDR1, CECR2, CENPF, CENPU, CENPX, CEP112, CEP128, CEP162, CEP290, CEP295NL, CEP350, CEP85L, CFAP46, CFAP47, CHD2, CHD7, CHERP, CHIC1, CHN2, CITED2, CKAP5, CLDN8, CLOCK, CLTC,
CMIP, CMYA5, CNKSR2, CNOT3, CNOT4, CNTLN, CNTN3, CNTN4, CNTN5, CNTNAP2, COBL, COMMD3-BMI1, COPS9, CORIN, COX20, COX6A1, COX6C, COX7A2, COX7A2P2, COX7C, CPA6, CPEB2, CPEB3, CPEB4, CPSF3,
CR2, CRACD, CREB5, CREBBP, CREG1, CRIPT, CRTAM, CRYAB, CSMD1, CSMD2, CSMD3, CSNK2A2IP, CSPP1, CTCF, CTNNA3, CTNND2, CTXN3, CWF19L2, CYB5R2, CYB5R3, CYP24A1, DAAM2, DACH1, DAP, DARS1,
DCAKD, DCC, DCDC2B, DCDC2C, DCST1, DCTD, DDI1, DDX3X, DDX3Y, DENND1B, DENR, DGKA, DGKG, DGKH, DGLUCY, DHDH, DHTKD1, DLX6, DMD, DMXL2, DNAJB9, DNAJC15, DNAJC21, DNM2, DNTTIP2,
DPCD, DPYSL2, DRC4, DROSHA, DST, DTNB, DUOXA1, DVL3, DYNC2I1, DYNLRB1, DZIP1, EBF1, EFCAB5, EIF3A, EIF5B, ELAVL4, ELF2, ELK4, ELOF1, EMCN, EML5, EP300, EP400, EPAS1, EPB41,
EPB41L4B, EPB41L5, EPC2, EPHA6, EPSTI1, ERBB4, ERBIN, ERC1, ERC2, ERI1, ERICH3, ESF1, ETHE1, ETNPPL, EVI2B, EXOC4, EXOC6, EXPH5, EZHIP, F8, FAIM, FAM135A, FAM156A, FAM156B, FAM177A1,
FAM186A, FAM193A, FAM221B, FAR2, FAT1, FAT2, FAT3, FAT4, FAU, FBRSL1, FBXO32, FCGR2A, FCGR2B, FCGR2C, FEM1A, FER, FGD4, FGL1, FIGN, FILIP1L, FLI1, FMN1, FMNL2, FN1, FN3KRP,
FOXC1, FOXJ3, FOXM1, FOXN3, FOXP1, FSTL4, FUT9, FYB2, FZD3, G6PC3, GAB2, GAB3, GAB4, GABBR2, GABRA6, GABRB1, GABRG3, GABRR2, GAPVD1, GAS2L3, GATA3, GATAD2B, GCNT7, GFRA2, GFY,
GGCT, GGPS1, GIGYF2, GIN1, GJA1, GLCCI1, GLI2, GLI3, GLIS3, GMNN, GNAT1, GNAZ, GNG13, GOLGA3, GOLGA4, GOLGB1, GOLIM4, GOLM2, GOT2, GPATCH4, GPC6, GPR139, GPR151, GPR171, GPR183,
GPR75, GPR82, GPRIN3, GPX3, GRIA3, GRID2, GRIK2, GRIN2A, GRIN2B, GRPR, GTF2A1, GTF2F1, GUCY1A2, H1-3, H1-4, H2AC18, H2AC19, H2AC20, H2AC4, H2AC8, H2BC10, H2BC11, H2BC13, H2BC21, H2BC4,
H2BC5, H2BC6, H2BC7, H2BC8, H3C13, H3C14, H3C15, HAUS3, HCFC1, HCFC1R1, HCN1, HCN4, HDAC4, HDAC9, HDX, HEATR5B, HECTD4, HECW1, HECW2, HEG1, HELB, HELZ, HEPACAM, HGS, HIF1A,
HIF3A, HIPK2, HIPK3, HIRIP3, HIVEP1, HIVEP3, HMGA1, HMGB2, HMGN5, HNF1B, HNRNPA2B1, HNRNPM, HNRNPUL1, HOOK3, HP, HPR, HSD17B2, HSD3B1, HSD3B2, HSPA2, HSPB6, HSPB7, HTR2B, HUWE1, HYKK,
IBSP, IDH3G, IDUA, IER5L, IFIH1, IFIT3, IFITM1, IFITM2, IFITM3, IFT20, IFT43, IFT54, IFT70A, IFT70B, IGF1R, IGSF9B, IKZF2, IL16, IL2, IL20RB, IL36G, IMMP2L, INHBA, INO80D, IQCJ,
IQCK, IRS1, IRS2, ISCU, ITGBL1, ITPR1, ITPR2, JMJD1C, JPT2, KANSL1L, KAT2B, KAT6A, KAT6B, KATNAL1, KCNA2, KCNB2, KCND3, KCNG1, KCNH5, KCNH7, KCNJ16, KCNJ3, KCNMA1, KCNQ3, KHDRBS3,
KIAA1549, KIAA1549L, KIF21A, KIF24, KIRREL2, KLF11, KLF12, KLF3, KLF5, KLF6, KLHL10, KLHL11, KLHL17, KMT2A, KMT2C, KMT2E, KMT5A, KRTCAP2, KSR2, KTN1, LAMP2, LAMTOR5, LCA5, LCOR, LDB2,
LEKR1, LENG9, LEO1, LGMN, LGR5, LIFR, LIN28B, LIN54, LIN7A, LNPEP, LPP, LRBA, LRCH1, LRCH3, LRP1B, LRRC17, LRRC18, LRRC58, LRRC7, LRRFIP1, LRRIQ1, LRRIQ3, LRTM1, LSM2, LSM7,
LST1, LTBP2, LUC7L3, LUZP2, LYRM1, MACF1, MAGEB16, MAGI2, MALSU1, MAML2, MAMLD1, MAP1A, MAP1B, MAP2, MAP7, MAPK6, MARCHF11, MARF1, MAST4, MBD5, MBNL1, MBNL2, MBTPS2, MCC, MDGA2,
MED12L, MED21, MEGF10, MEST, METTL21C, METTL21EP, METTL27, MFAP3, MGA, MID1, MIOS, MIPOL1, MKI67, MLIP, MLLT3, MMAA, MMACHC, MMP13, MORC2, MPC2, MPIG6B, MRPL34, MRPL39, MRTFB, MS4A4A,
MS4A4E, MT-ATP8, MT-CO2, MT-CYB, MT-ND2, MT-ND4L, MT-ND5, MTA1, MTRFR, MTX1, MUC6, MUCL3, MYBPC1, MYCT1, MYH10, MYH11, MYH9, MYLK4, MYO10, MYO16, MYSM1, N4BP2L2, NAALAD2, NABP2, NASP,
NAV1, NAV2, NBEA, NBEAL1, NCAM1, NCAM2, NCF1, NCF1B, NCF1C, NCOA1, NCOA6, NCOR1, NCOR2, NDNF, NDST3, NDST4, NDUFA12, NDUFAF2, NDUFAF4, NDUFAF6, NDUFB4, NDUFC1, NDUFC2, NDUFC2-KCTD14, NDUFV3,
NEB, NEDD9, NEFH, NEFM, NEUROD1, NEUROD2, NEXN, NF1, NFAT5, NFIA, NFIB, NFIX, NGF, NHSL1, NIPBL, NLGN1, NMRK1, NPAS3, NPAT, NPTXR, NPY, NRDC, NRG1, NRG3, NRK,
NRXN1, NRXN3, NSRP1, NTM, NTSR1, NUCKS1, NUCLEOLIN, NUFIP2, NUP214, NUP93, NUP98, NXPE2, OLIG2, ONECUT1, ONECUT2, ONECUT3, OPRM1, OSCAR, OSMR, OTOS, P4HA3, PABPC1, PABPC3, PABPC5, PACC1,
PADI1, PAIP2, PALLD, PALM2AKAP2, PAM16, PARD3B, PAX6, PBDC1, PCBD2, PCDH11X, PCDH11Y, PCDH15, PCDH7, PCDH9, PCDHB10, PCDHB11, PCDHB12, PCDHB13, PCDHB2, PCDHB4, PCDHB5, PCDHB6, PCDHB7, PCDHB8, PCDHB9,
PCDHGA10, PCDHGA11, PCDHGA4, PCDHGA5, PCDHGA7, PCDHGB1, PCDHGB4, PCDHGB5, PCDHGB6, PCDHGB7, PCDHGB8P, PCF11, PCLO, PCM1, PCNT, PCP2, PDAP1, PDCD10, PDCD5, PDCL, PDE5A, PDIA4, PDS5A, PEAK1, PER2,
PFDN2, PGLYRP1, PHACTR4, PHC3, PHF14, PHF3, PHF6, PIBF1, PIK3R5, PITPNB, PKP4, PLAC9, PLCB1, PLCB4, PLCE1, PLEC, PLEKHA5, PLEKHN1, PLIN4, PLPP3, PMS1, PNN, POGZ, POLQ, POLR2A,
POLR2I, POLR2K, POM121, POM121B, POM121C, POU3F2, PP2D1, PPARGC1A, PPARGC1B, PPFIA2, PPP1R12A, PPP1R17, PPP3R2, PPP6R3, PRDM5, PRDM7, PRDM8, PRDM9, PRKDC, PRKN, PRL, PROSER1, PROX1, PRP4K, PRPF40A,
PRR12, PRR36, PRRC2C, PRXL2A, PSD4, PSMC4, PSTPIP2, PTBP2, PTCHD1, PTCHD4, PTGES3, PTPN22, PTPRD, PTPRJ, PTPRM, PTPRQ, PTRHD1, PURA, PWWP2A, PXK, QKI, QRICH1, QSER1, R3HDM1, R3HDM2,
RAB5IF, RAB8A, RABGAP1, RABGAP1L, RAD50, RAD52, RAD54L, RAD9B, RANBP2, RANBP9, RAPH1, RAPSN, RARA, RASAL2, RBIS, RBM14, RBM14-RBM4, RBM27, RBM33, RBM4, RBM6, RBMS1, RBMX2, RBX1, RCOR3,
REEP6, RELN, RERE, REV1, REV3L, RFX7, RGS22, RIF1, RIMBP3, RIMBP3B, RIMBP3C, RIMS2, RNF111, RNF152, RNF180, ROBO1, RORB, RPL10A, RPL18A, RPL21, RPL27, RPL28, RPL31, RPL32, RPL37,
RPL4, RPP40, RPRD2, RPS17, RPS19BP1, RPS23, RPS27L, RRAS, RRBP1, RSBN1L, RSF1, RTL1, RTP3, RUNX1T1, RUNX2, S100A1, S100A11, S100A8, SAP130, SAP25, SASS6, SATB2, SCAMP3, SCAPER, SCEL,
SCG5, SCLT1, SCMH1, SCN2A, SCN8A, SEC24A, SEC24B, SELENOF, SELP, SELPLG, SEMA3E, SEMA6A, SERPINA10, SETBP1, SETD2, SFMBT1, SFR1, SFRP5, SGCD, SGIP1, SH2D3C, SH3RF3, SHANK1, SHANK2, SHC3,
SHPRH, SIGLEC1, SIGLEC24P, SIGLECL1, SIK3, SIPA1L3, SKAP2, SLC26A1, SLC26A3, SLC29A3, SLC38A12, SLC38A6, SLC5A12, SLC60A2, SLC6A20, SLC8A1, SLCO6A1, SLITRK3, SLU7, SLURP1, SLX4, SMAD1, SMAD4, SMAP1, SMARCA1,
SMARCA2, SMC3, SMC5, SMPX, SNAP91, SNAPC1, SNAPC3, SNAPC5, SNED1, SNRPD1, SNTG1, SORBS2, SOS1, SOX9, SP2, SPACA6, SPAG17, SPATA31F3, SPEN, SPTBN1, SRCAP, SRGAP1, SRGN, SRP19, SRRM2,
SS18L2, SSC5D, ST13, ST13P4, ST13P5, STAC3, STAG1, STAG2, STARD6, STK10, STK3, STK32A, STRBP, STRN3, STX11, STXBP3, STXBP5, SUPT16H, SWT1, SYCP2, SYCP3, SYN1, SYN3, SYNE1, SYNPO2,
SYT10, TAB3, TACC2, TAF15, TAF1D, TAGAP, TANC2, TAOK1, TASL, TBC1D8, TBCK, TBP, TCEAL3, TCEAL5, TCF7, TCHH, TCP11L1, TDRD5, TEDDM1, TENM3, TENM4, TENT2, TET2, TEX30, TEX47,
TFAP2A, TGFA, THOC2, TIGD5, TIMM8B, TLE3, TLL1, TM2D1, TM4SF20, TMA7, TMA7B, TMEM108, TMEM150B, TMEM254, TMEM258, TMEM35B, TMEM60, TMF1, TMSB10, TMSB15A, TNRC6B, TOMM6, TOP1, TOP2B, TOX,
TOX2, TP53BP2, TPM2, TPR, TPX2, TRA2A, TRIM40, TRIOBP, TRIP11, TRMT112, TRMT13, TRPC5, TRPC6, TRPS1, TRPV3, TSPAN18, TTLL1, TTN, TXLNB, TXLNG, TYMP, UBA52, UBAP2L, UBB, UBC,
UBE2E1, UBE2T, UBE3D, UBL5, UBN2, UBR3, UBTD2, UBXN4, UBXN7, UCHL5, UIMC1, UNC5C, UNC79, UNC80, UPF2, UPF3B, UQCR10, UQCRB, USF3, USP2, USP50, USP53, USP8, UTP14A, UTP14C,
UTP3, UTRN, VAX2, VCAN, VPS13A, VPS13B, VPS13C, VPS13D, VPS26A, VPS37A, WASL, WBP1, WDCP, WDR44, WDR70, WDR89, WHAMM, WIPF1, WIPF3, WNK1, XKR4, XKR6, XKRX, XPA, XPR1,
YBX3, YLPM1, YTHDC1, ZBED6, ZBTB1, ZBTB16, ZBTB20, ZBTB6, ZC3H13, ZC3H14, ZC3H6, ZCRB1, ZDBF2, ZDHHC21, ZEB1, ZEB2, ZFHX3, ZFHX4, ZFP14, ZFP36L2, ZFP37, ZFR, ZGRF1, ZHX2, ZKSCAN1,
ZMAT1, ZMIZ1, ZNF107, ZNF117, ZNF136, ZNF148, ZNF160, ZNF182, ZNF208, ZNF235, ZNF280C, ZNF280D, ZNF292, ZNF333, ZNF347, ZNF362, ZNF382, ZNF385B, ZNF398, ZNF407, ZNF418, ZNF429, ZNF462, ZNF488, ZNF490,
ZNF493, ZNF526, ZNF595, ZNF600, ZNF608, ZNF609, ZNF644, ZNF652, ZNF665, ZNF708, ZNF711, ZNF716, ZNF718, ZNF726, ZNF728, ZNF729, ZNF732, ZNF746, ZNF784, ZNF800, ZNF804A, ZNF804B, ZNF827, ZNF865, ZNF880,
ZNF90, ZNF91, ZNF99, ZNHIT6, ZRSR2, ZRSR2P1, ZSCAN2

Set: Down-regulated Genes In Pons Of ATXN3 KO Mice GSE117605
Study: GSE117605
